Nitrendipine
Homo sapiens, Enrichr library LINCS L1000 Chem Pert Consensus Sigs

Set type: genes differentially expressed after treatment with a drug or compound
Resource: https://maayanlab.cloud/sigcom-lincs/#/Download

Up-regulated or higher (248):
A2M, ABAT, ACP5, ACSM3, ACTN1, AFP, AHSG, AKR1B1, ALDH1A2, AMIGO2, ARHGDIB, ARL6IP1, ASPN, ATP8B1, AZGP1, BCHE, BOP1, C2CD2, C3, CAST, CAVIN1, CBS, CBX3, CCDC86, CCL19,
CCL20, CCND2, CD19, CD9, CDC20, CDH1, CENPB, CHST12, CKB, CLDN3, CLDN4, CLUH, CMTM6, COCH, COG7, COL4A3, COL6A2, COL9A2, COQ8A, COTL1, CPM, CPVL, CREB3L2, CRISPLD2, CTDSPL,
CTSK, CXCL1, CXCL14, CYCS, DCT, DDX18, DDX39A, DEK, DIPK1A, DLK1, DNAJC2, DPH2, DUOX2, EDNRA, EFNB2, EHF, EIF1AY, ELF5, ENTR1, EPCAM, EREG, EXOSC4, F2R, FABP1, FAM216A,
FCMR, FERMT1, FJX1, FOSL1, FPGS, GABRP, GAL, GATA3, GLB1L2, GLS, GNA11, GNAS, GNG12, GPRC5B, GPSM2, GPX3, GRK6, GSAP, GSDME, GSTT1, GTSE1, GUCY1A1, GZMK, HAMP, HBZ,
HMGB2, HMGCS2, HOPX, ICAM2, ID4, IFRD2, IGLL1, IL7R, IMPDH2, INAVA, ISG20L2, ITGAE, JCHAIN, KLK10, KLK11, KLRB1, KRT14, KRT20, KYNU, LAMB1, LCK, LGALS3, LRFN4, LUM, LYPLA1,
MAD1L1, MAD2L1, MAGEA3, MAGEA6, MAL, MARCKSL1, MATN2, MBP, MICAL1, MIS18A, MLXIP, MMP1, MMP7, MS4A1, MT1E, MT1F, MTR, MXRA7, MYC, MYH10, NAA15, NAV2, NDUFAF3, NFAT5, NFIB,
NFIC, NID2, NKX2-2, NPY, NR2F2, NT5E, NUCKS1, OAT, OLFM4, OSBPL10, OXTR, P2RX5, PALLD, PCBP4, PCCB, PCP4, PDE9A, PDGFRA, PDZRN3, PEG3, PFKL, PIEZO1, PLAT, PLBD1, PLK1,
PLSCR3, PNMA8A, PODXL, POMZP3, POU2AF1, PPIF, PRKAR2A, PRKAR2B, PRKD3, PRMT1, PROM1, PRPF40A, PRR7, PTK2, PWP2, QPCT, RAB38, RABGAP1L, RAP2A, RFC3, RGS5, RIOX2, ROPN1B, RPIA, RPS4Y1,
RRP1B, SAMD4A, SCUBE2, SFRP1, SLC19A1, SLC39A4, SMTN, SMURF2, SOBP, SORD, SOX10, SPARC, SRC, SRPX, ST6GAL1, STK10, SUCLG2, SUV39H1, SYNM, TACC3, TADA3, TFPI2, TFR2, TGFB1I1, TIMP3,
TMEM106B, TMEM158, TMOD1, TOX3, TRAP1, TRIM14, TRIP13, TSEN2, UAP1, UBE2G2, UPF3A, UROD, VANGL1, VRK1, WDR82, XYLT1, ZBTB38, ZCCHC14, ZNF266, ZNF274, ZNF43, ZNF512B, ZNF91

Down-regulated or lower (243):
ACLY, PSAP, IFNGR1, NXT2, ANXA1, RAB9A, SPP1, CANX, AMACR, BAALC, FOSB, HBB, FGG, LCP1, CTSA, YPEL5, ADAM10, NDUFA8, CYP4B1, IKZF1, MID1IP1, TGIF1, TSC22D3, PPP1R3C, RTN2,
HERPUD1, TRIM22, TRIB3, SFTPA2, SERPINA1, IRS2, AHNAK, PELI1, ATF3, EMX2, INSIG1, COMMD3, WIF1, CSTA, CDKN2C, S100A8, CYB5A, GLUL, TCN1, PMAIP1, PGC, FBLN1, TFPI, PRDX6, TGFBI,
ADIRF, UBE2B, HSPA6, FADS3, IFITM2, FZD2, AFF1, ALPL, RELB, GOT1, ISG20, EZR, CSF3R, KBTBD11, DEPP1, SLC7A11, TPP1, GLRX, GHITM, CPA3, GADD45A, FGFR1, SLC4A4, TOB1, DCPH1,
DDIT4, DSTN, CST1, AKR1C3, RPP38, GSTA1, EMP1, CYB5R2, KLF4, GATM, TNFSF10, FOXJ3, F13A1, BICC1, PDIA6, IFI30, NHERF1, IL1R2, PER1, RHOA, TPD52L1, ALOX5AP, GSTA4, ENPP2, LACTB2,
MDFIC, BLVRB, NDFIP1, VDAC1, APLP2, HOXB7, SLC30A1, KLF6, DPYSL2, SERPINH1, ALDH2, FCER1G, RGS13, JCAD, TPSB2, DMD, GRHPR, MAP4K4, PSAT1, ATP6V1B2, GCNT3, S100A10, TMBIM6, FABP7, HCK,
TYMP, GJA1, PSMA1, NDRG1, CFD, AZU1, CLU, DYRK3, MICB, SCD, HMOX1, CANT1, CCNG2, DNAJB9, PIEZO2, UBE3B, UBE2A, CPD, CDKN2A, COXFA4L2, RHOB, CTH, KRT8, RNASE2, HSPB8,
LAP3, CA2, AKR1B10, SPINT2, CDKN1A, SRGN, DDIT3, SLC31A2, SEMA6A, TSPAN6, EIF5, TMED10, NLRP2, DNAJB1, HK2, ZFAND5, CEMIP, SHC1, CD93, TXN, DHCR24, GABARAPL2, CHAC1, ACVR1B, DUSP10,
ANOS1, CITED2, MOXD1, DPP4, PGD, SYBU, NPC1, TRAM1, PPP1R15A, P3H2, ABHD3, PDZK1, SECISBP2L, MBOAT7, ACOT7, SLC25A14, NNMT, S100A9, ROBO1, RNF14, SLC2A3, EXOC5, LAMP5, CA12, TPSAB1,
KIAA0232, VAMP8, TLR4, IMPA2, CRIP1, ADAMTS5, ELANE, CXCL10, OLFML3, HBP1, HSPA9, MS4A3, TSC22D1, MNDA, CCPG1, SLC16A4, FOXO4, TMEM14A, ID2, S100A11, AKR1C1, GABARAPL1, FCGRT, CHI3L1, APBB2,
ADM, SLC1A1, DAD1, ACADL, ETNK1, SH3GL3, MKNK1, UCHL1, ADAM28, EIF1, TXNL1, RAB11FIP1, DAPK1, CAMK2N1, TLR2, NUDT9, ASNS, TIPARP
